# CPC006 MCF7 6H-ag 9-10.0

Organism: Homo sapiens
Source: Enrichr library LINCS L1000 Chem Pert
Set type: genes differentially expressed after treatment with a drug or compound
Resource: https://clue.io/

Up-regulated or higher (21):
CEP76, PPIA, CUL9, TJAP1, MPZL1, ABCA1, HTR5A, CPD, ENDOU, SFRP1, ASB4, NRXN2, PRPF18, DNMT1, CYP1A2, PPFIBP2, CCND2, ABAT, DBP, FERMT2, AGER

Down-regulated or lower (24):
- ABAT (4-aminobutyrate aminotransferase)
- ACO2 (aconitase 2)
- ASAP3 (ArfGAP with SH3 domain, ankyrin repeat and PH domain 3)
- ASMT (acetylserotonin O-methyltransferase)
- ATP6V1D (ATPase H+ transporting V1 subunit D)
- BCAT2 (branched chain amino acid transaminase 2)
- BPESC1 (blepharophimosis, epicanthus inversus and ptosis candidate 1)
- BTC (betacellulin)
- CASP10 (caspase 10)
- CEP135 (centrosomal protein 135)
- DICER1 (dicer 1, ribonuclease III)
- DLC1 (DLC1 Rho GTPase activating protein)
- DNPH1 (2'-deoxynucleoside 5'-phosphate N-hydrolase 1)
- DPY19L2P2 (DPY19L2 pseudogene 2)
- EGR4 (early growth response 4)
- EPB41L1 (erythrocyte membrane protein band 4.1 like 1)
- ESS2 (ess-2 spliceosome associated protein)
- FAM120A (family with sequence similarity 120 member A)
- GULP1 (GULP PTB domain containing engulfment adaptor 1)
- KNOP1 (lysine rich nucleolar protein 1)
- PPIG (peptidylprolyl isomerase G)
- ZNF821 (zinc finger protein 821)
- ZNF91 (zinc finger protein 91)
- ZSCAN2 (zinc finger and SCAN domain containing 2)
